Organism: Homo sapiens
Source: Enrichr library Sciplex Drug Perturbation Signatures 2025
Set type: genes differentially expressed after treatment with a drug or compound
Resource: https://jaspar.elixir.no/

Up-regulated or higher (500):
IBTK, CLNS1A, ADCY7, ZMPSTE24, MBTD1, DCAF6, NOP58, EIF4G1, EXOC2, GDI2, MYB, EMC3, MYO9A, VKORC1L1, H2BC11, FLOT1, NUP210, TXNRD1, ZNF83, SRPK2, MAPK1, FARS2, HMGCS1, EIF4B, RIPOR3,
MMS22L, UFD1, MECR, LMNB2, SMG5, POLA1, MITF, LIN54, SCAF8, CCT3, NSUN2, TRIP12, NPRL3, BRD4, TBC1D5, YWHAE, SATB2, USP34, WDR73, CNST, ATAD2, XPO4, RPS19, ZEB2, DHTKD1,
CEP170, PTK2B, SET, PFKFB4, CCS, KLHDC10, ZDHHC14, AFF1, ABI1, DPY19L4, MFSD12, ZFR, RBM39, MBTPS1, ANKS1A, GALNT2, PPP1R8, NUMB, MLLT10, CDC73, TRMT11, SPRED2, CLCN6, MCM8, NUDCD3,
PRDM4, DBF4, TRNAU1AP, ADGRE5, PAFAH1B1, FADS2, LRRFIP2, RBBP4, MED15, DCAKD, MGME1, ANAPC5, HSPA13, POU2F1, DDX10, MARK4, RAB27A, PDIA5, PPP2R5C, CTNNA1, RPL7A, KCNQ5, CDK5RAP1, SNRNP70, SMG6,
CHD6, ZZZ3, PRDX1, RPS14, R3HDM2, MYLK3, FBXL20, ST6GAL1, SLC30A5, EZH2, NCOA2, RNF149, AK2, SLBP, RPS5, YAF2, SYCP2, CAMK2G, GCN1, PDE4A, KIF1B, SFI1, HIVEP1, NSRP1, OSTC,
TASOR2, LARP1B, UBR3, SNAP29, UQCRC2, AIDA, TXNRD2, CCNH, STRN3, SMARCC1, TGFBR1, CANX, RPL31, DNAAF9, CCDC91, TMEM267, DST, ARHGAP11B, GIPC1, EIF4A3, ACVR1B, DDX6, CR1L, TAC4, EIF2AK2,
UBE3C, LAPTM5, RABGAP1L, KLHL24, SACK1D, RREB1, RBL1, RPTOR, ABCC1, NFE2L2, ZWILCH, CMIP, RNF216, ZNF451, PSMD14, CBFB, DCUN1D4, DHRS3, WDR70, ZC3H13, RASSF3, EIF4ENIF1, TYW1, PJA2, TFRC,
KCMF1, HNRNPK, RPS11, PMEPA1, FBXW2, ANKRD17, DTL, STIP1, EZR, NLK, DDX39B, IPO5, ZMYM4, GAPDH, MYDGF, IMMP2L, MIMS1, TAOK1, SPECC1, CDK5RAP2, CCM2, MINDY2, SNRPC, LSM14A, MAU2,
CNOT4, RNASE3, GLE1, ANAPC1, MRTO4, LATS1, ACSS2, YY1AP1, RRAS2, CERT1, DYNC2I1, ZFPM2, MRPL13, RHOH, R3HDM1, EIF3K, CSNK2A2, TUT4, H2AC6, USP3, SLCO2B1, ALG8, PDE3B, DDX42, ANK1,
GOLPH3, HADHA, SDF2L1, ASAP1, CCDC138, LMBR1, MECP2, MAPK9, ATG5, WEE1, TNFAIP8, TRAPPC12, RAB27B, BAIAP2L1, PIK3CA, STXBP5, SNX9, INTS2, KANSL2, TPX2, WDR4, PDPK1, HS2ST1, KAT6B, AIG1,
RBM28, GATAD2A, TCF12, SQSTM1, COQ4, LDHA, NGLY1, ARHGAP6, TBL1X, SRPK1, POLK, NSD2, TAF3, CSTF3, TRIM67, CHD9, COP1, ATP5PB, CDC25C, SMARCC2, CNNM2, KANSL3, HNRNPA1, HERC4, ANKS3,
PDIA3, VWDE, CUL3, LARP4B, MYH10, TAF4B, CHCHD3, KPNA6, TTLL10, SLC39A11, PCDH9, PKM, PIGL, ARHGAP35, LDLR, SEPTIN9, CPEB1, ADGRV1, BCL2L1, LIN52, ZNRF3, UQCRC1, ORC4, UBE4A, GTSF1,
RBBP5, PIP5K1C, ATAD3B, CCT4, MMADHC, INO80, H2BC15, FKBP15, CPEB3, ZNRF1, ZDHHC24, P4HB, SERPINB6, MAP3K5, MAN1A1, KLF16, RABL6, POLG2, ZC3H14, UQCC1, MTOR, TAF1, PI4KA, B3GALNT2, ALDH1A2,
TFDP2, TNRC6B, PBRM1, CARD11, ETNK1, VASP, ADD1, ARFGEF2, RIOK3, RASSF1, EPB41L2, PPM1G, USP1, GRTP1, PIEZO1, ERN1, SEPTIN6, SAE1, AFMID, TBP, SENP6, CNKSR3, XRN1, SLC25A33, ITFG1,
IRF3, UVRAG, ZBTB35, RALY, TRAF3, POM121, DNAJC3, VWA8, HARS1, YES1, SIRAL2, MBNL1, FOXJ3, FBXW8, SMCHD1, PDCD6, TMEM69, MYH9, CELF1, AGO2, STAT3, DNAJC16, CTSB, SPIDR, ACACA,
FAF1, UNK, UBE2Q2, RRM1, CDC16, NBAS, RECQL, DROSHA, XPO6, PDS5A, RNF5, ARID1A, FYB1, SEPTIN7, SAMHD1, KARS1, GLB1, KDM2A, RTCA, UBAP2, JUP, MAPK8, FAM133B, DKC1, UBE2B,
SORT1, ABO, IP6K1, TTBK2, PDPR, RLF, SHTN1, CHD1, SERPINB9, GSE1, HPRT1, NUP58, HEATR1, ADARB1, SYNRG, RPL4, PLEKHA5, DNAJC6, DNA2, ZCCHC17, UBR4, MTMR14, SLC38A2, GTF3C1, GPATCH8,
KATNIP, ENOSF1, YIF1B, UHMK1, TTC28, PRDX5, CCDC32, PCMT1, SRRM1, SNRNP200, TACC3, SCMH1, PRIM2, PROC, EXOC6B, MSN, PSMA1, GMPR, TBC1D1, SSBP2, PTPRS, P4HA1, INTS9, SFMBT2, ZNF280B,
EHMT1, ARID2, WDSUB1, IGF2BP2, STMP1, PSMB1, PHF20, KDELR1, DNAJC5, DNAH8, GAB2, N4BP2L2, TMOD1, KDM6A, LYRM4, ATG4B, PPP6R3, ATXN2, ARHGAP17, CAMKMT, TRA2A, NUP98, CCNI, KNTC1, FAM13A,
PTCD3, CELF2, MED27, URI1, CLASP1, MACO1, LARS1, CYSTM1, GPC5, STOM, MYL4, RNF138, FAM193B, DARS1, LRRC20, BMP2K, STAU2, UNC13D, CDC37, MND1, TSLIG1, PARD3B, MAP2K1, AP3M1, ZNF431

Down-regulated or lower (498):
MSL2, ANKRD12, NUCKS1, CBX5, CNTNAP2, FANCD2, GALNT1, MUSK, ANKRD27, KTN1, MED13L, POLR2B, TMEM38B, OGA, FBXW7, CDC27, ITPRIP, SCD, UXS1, DIP2B, EVI5, TJP1, SEC23IP, DYNC1LI2, TBCD,
NR3C1, CBFA2T2, NIPBL, BDP1, SLC25A21, FAM135A, MBD5, EGFL7, MYO19, DNAJC2, ZNF496, STAG2, UBL4A, CCNF, ZNF644, GGA3, DYM, FTL, EPC2, MXI1, OSBPL6, TAGLN2, PRKD3, USP42, GGPS1,
TTC17, GNPDA1, VAPA, TRAK1, FAM13B, HUWE1, ROBO2, ANAPC11, HBG1, EIF1, MYL6, PIAS1, SND1, PAICS, RELN, RMDN3, USP14, ABCF2, SMC3, MKI67, NME1, CDK6, ARPC1B, PLEKHB2, EPHB6,
ACSM3, PTBP2, HSP90AA1, CTSC, SCAI, MAP1B, SZRD1, PPHLN1, TMEM131L, CDC42BPA, HOMER2, MAP4, AFDN, KMT2E, HIBADH, TNPO2, RPS12, RPS2, GPHN, ATP1B3, GAK, AGO1, NUP214, TRIM44, RPS16,
GLYR1, MARCHF6, TMEM245, OSBPL9, LRRC41, ICA1, MEF2C, RPL37, SF3A3, BRIP1, TULP4, ATXN2L, TNRC6C, SUCO, GSTP1, NELFE, ANGPT1, RFWD3, NAF1, RPS6KC1, LMBRD1, MIS18BP1, CENPC, TET3, KAT6A,
SMYD3, ZFC3H1, LRRC61, AHI1, XPOT, ATP1A4, CAB39, SLC2A1, ZFAND3, SEMA3A, MACC1, RHEB, PCSK6, TFPI, IMMP1L, AGAP1, UBE2K, CFH, GOLGA2, PACSIN2, RTN3, ELOF1, RCC2, XRCC5, BRCA1,
ARIH1, KIAA1328, CLASP2, GTF2H1, STIL, GRAMD1A, HSPB1, SLC2A3, POGZ, LIN28B, SMOC2, DDX3X, GINM1, ESRRB, SINHCAF, SDHB, ZNF429, ABL1, MIB1, CABIN1, HSPD1, RPS15, GIGYF2, EIF3A, ACAP2,
CCDC88A, CLIP1, SYNJ2, RBM20, IFNAR2, SEL1L3, CEP295, CAPRIN1, NUP205, GOLM2, PDIA4, METTL16, KCTD11, YWHAQ, GART, WDR59, ZMYND8, CTNND1, TRAPPC8, DDX24, MYCBP2, MAPK14, GLO1, BACH2, CDK17,
TPM4, MBNL2, SP2, CLIC4, RCOR1, UBE2H, ASXL2, FUS, PIGK, HELZ, HNRNPC, SLC38A10, SLC25A25, ESYT1, RALGAPB, YWHAB, SGO1, PAN3, ZBTB11, AFG3L2, SOX6, MAML2, ARHGAP21, GDA, VCP,
RAB28, WWP2, PCM1, SEC24B, TPR, PSMD2, WAC, LIN9, HMBOX1, RPL28, SLC35D4, NEK7, ST3GAL2, RORA, PRR11, SLC3A2, ARFIP1, HSPA5, RPS18, TNFRSF10A, ZNF804A, HOOK3, RPLP1, HLCS, TENT2,
MRPS18B, TMC6, FAM178B, MED13, MMS19, KIDINS220, PDIA6, RAB22A, SIPA1L1, ASPM, CENPF, CCNY, CDCA2, SEC31A, ANTXR2, VPS72, FBXO42, CHMP4B, HMGB1, UTRN, ARID3B, DHDDS, VCL, SRSF10, BPTF,
TES, BIRC6, RAB10, FTH1, PNPLA8, MDM2, HIPK2, EDARADD, MAP3K20, NUDC, WDR44, U2SURP, CDK12, MYO18A, PTPRC, PRKDC, VRK2, USP7, ATP6V0B, NEBL, ETF1, CMSS1, SFPQ, SIL1, PTPN12,
DDHD1, AHDC1, EPS15, ZNF318, SPG11, DENND1A, TNFRSF10B, ATP5MG, ARHGEF12, HPCAL1, FOXP1, KMT2A, PCED1B, SPIRE1, RBM41, TUBB, ASPH, ANP32B, HECTD4, MOB1B, TCEA1, MICAL2, CERS6, ACTN4, AARS1,
GPR75-ASB3, PTPRB, ARFGEF1, SERINC1, TNIK, MTX2, CD151, MARCHF3, FBXL2, WIPI2, VPS54, KIF13A, MKLN1, ENO1, MTHFD1L, KIF13B, COG5, CTDSPL2, ZNF367, LRRC8B, ZCCHC7, RTN4, ITGB1BP1, NIBAN1, YARS1,
MEGF8, VEGFA, RPS8, ABCB8, SBF2, CSDE1, NFATC2IP, AHNAK, EFCAB10, KHDC4, RNF157, VPS41, DCP1A, PPP6R2, SLC38A1, NT5DC1, TLK1, FN1, AKAP9, STXBP4, EIF4E, WDR1, KCTD20, SLC6A8, BMPR2,
HNRNPF, BOD1L1, SERBP1, TCF3, EXT1, CLTC, LUC7L, KCNAB2, PHC3, BRAF, CD55, KLF6, CEP192, HDAC2, TNKS, MEIS2, GPC6, TXNIP, UBAC1, GOLGA4, EXD3, GNAQ, IL13RA1, MACF1, UGGT2,
SSBP3, NCOA3, MSI2, ADGRE2, WASF2, GTPBP10, PHACTR2, RPL35, CENPI, FRS2, DMD, TPI1, VMP1, PRR16, FHIT, STRBP, RFX2, PPM1E, PHACTR4, GRB10, TRPM7, RPLP0, TMEM33, HP1BP3, DCTN2,
SCLT1, KIAA1958, BCR, GYS1, HNRNPH1, SRSF11, EZH1, LBR, MRTFA, KIF16B, AFF4, AK1, PTMA, VPS13D, JAK1, PRKCSH, ATXN7L1, CD2AP, AP2B1, CSNK1D, SARAF, EEF1D, PDSS2, AGL, LMNA,
KIF14, SLC7A11, TTC3, DDX46, SPATS2, CDCP1, ZNF609, PLOD1, ADGRB3, PHKB, CDK8, BLVRB, NIBAN2, TIMP1, PPA2, HSP90B1, PKP4, NUSAP1, EIF2B3, ENSA, CHD8, KPNB1, KNL1, SUSD6, TANK,
RPS6, IQGAP2, SETD2, KRT8, PITPNA, SLTM, RAB21, GABRG3, HNRNPR, CRPPA, AGPAT5, ELP2, CARS1, POMP, NDUFS1, NLRP1, DIAPH3, WRN, STK4, IQGAP1, ATP11A, OCIAD1, NEB

Set: K562 ELLAGIC ACID 100NM 24H
